CAV1
Homo sapiens, Harmonizome dataset LINCS L1000 CMAP CRISPR Knockout Consensus Signatures

caveolin 1, caveolae protein, 22kDa. The scaffolding protein encoded by this gene is the main component of the caveolae plasma membranes found in most cell types. The protein links integrin subunits to the tyrosine kinase FYN, an initiating step in coupling integrins to the Ras-ERK pathway and promoting cell cycle progression. The gene is a tumor suppressor gene candidate and a negative regulator of the Ras-p42/44 mitogen-activated kinase cascade. Caveolin 1 and caveolin 2 are located next to each other on chromosome 7 and express colocalizing proteins that form a stable hetero-oligomeric complex. Mutations in this gene have been associated with Berardinelli-Seip congenital lipodystrophy. Alternatively spliced transcripts encode alpha and beta isoforms of caveolin 1.[provided by RefSeq, Mar 2010] (NCBI Entrez Gene Database, 857)

Link: https://ncbi.nlm.nih.gov/gene/857
Set type: gene perturbation
Association: gene-gene associations by differential expression of gene A following perturbation of gene B
Measurement: gene expression by L1000 assay

Increased expression (248):
HS2ST1, HERPUD1, METRN, HEY1, AQP3, RGCC, MAGEA3, NEBL, CCN2, CSGALNACT1, CARMIL1, IVNS1ABP, GPM6B, NEDD9, S100P, LPAR6, MARCKSL1, KYNU, RCAN1, WFDC1, SPOCK2, RARRES1, SLC39A8, DKK1, CX3CL1,
SCNN1A, PRKCA, NID1, HSD11B2, PDE4B, FSCN1, MGP, FZD6, TNFAIP3, MSLN, MAGEA12, KRT81, SIK1, CDH1, GJA1, S100A7, TFDP1, NHS, EDNRB, INHBB, MAL, GIMAP6, LAMB1, JPT2, TPPP3,
CEACAM1, LAMP3, VEGFA, ABCG2, SPARC, LMCD1, MCAM, TUBB2B, PLK1, ARHGAP15, INAVA, SGPP1, ATF3, HBEGF, CXCL1, BGN, LXN, PAN2, KCNN4, CYTL1, ADGRF5, CLEC2B, S100B, HSPD1, ST6GAL1,
ID3, CST1, ALCAM, CAMK2N1, WWTR1, POSTN, TFRC, ACTG2, PLLP, ACSF2, FOSB, IFI44, RNASET2, SYNM, GRB7, CD93, MAP2K6, MAN1A1, CD96, APOLD1, CXADR, RANBP9, RPS4Y1, NME4, PIR,
NELL2, MAT2A, NR4A2, SEMA3B, BAMBI, ADD3, GPX2, FRZB, DHRS3, MYO1B, CCNA2, SLC27A2, ALDH5A1, SELENBP1, CFI, ACTA2, MMP10, EFNA1, ID4, PPARG, ARHGEF3, ABAT, PDE4D, CHKB, PTPRN2,
CARHSP1, HCRT, HOXB7, EMP2, QPRT, PPT1, RNASE6, FAR2, GPM6A, SMAD6, PODXL, CHD7, TOB1, CDH5, GMFG, PTGER4, SYNPO, AOPEP, SORBS1, REEP5, SCD, DIP2C, CYP1A1, EPCAM, FOLR1,
PLS3, ADGRG6, MECOM, RNF167, COL5A2, PRAME, ID1, TSPAN7, IQCK, FAM107A, ZDHHC14, ENTPD1, RAPGEF5, BPHL, ASAP1, LY75, MYRF, ACKR3, FCGBP, LAMA4, ANGPT2, PTPRZ1, MMP12, ELF3, HSP90B1,
VIL1, PSAT1, MARCKS, CALB1, PRSS21, RIOX2, MAP4K4, RGS1, ACSL5, HSPG2, LRP4, FABP1, SRGN, SLC4A1, ITM2C, PDCD4, MDFIC, HLA-DPA1, FABP4, CASP10, ACAA2, LZTS3, ZFP36, GCH1, SELE,
PLCB1, GALC, ZNF395, GSS, SAT1, RPS6KA2, GASK1B, PIP5K1B, RBMS1, CD3D, GIPC2, EDN1, PROM1, XCL1, FERMT1, MLF1, ALDH1A3, BTG3, CCT2, CEBPD, PPM1H, PLVAP, MMD, TMEM204, EXOC5,
SLC1A5, C1QBP, ANOS1, CFAP20, ALDH3B1, DDX11, MUC16, PLIN2, FEZ1, CRELD2, PRKD3, FUT1, CADM1, NFATC3, ACAT2, IL27RA, GALNT2, CEMIP, PPP3CA, BRD7, SEMA3F, ADIRF, ATP6V0A4

Decreased expression (250):
FIS1, MBOAT7, DNAJA3, TIMM22, PRKAR2B, SSBP2, PDGFRL, XIC, NEAT1, COPS7A, LDOC1, FSD1, SPINK2, DAPK1, DEPP1, POLR2J2, POLR2J, NRGN, TIMP1, GAL, EIF5A, TFF3, FBN2, ZNHIT1, KRAS,
TAGLN2, DSE, AKR1B1, ATP5MF, STC2, RGS13, STK39, POP7, CEBPA, EMP3, LOXL1, ARPC1A, SPON2, STK26, SPINK1, GNB2, NUDT11, MYBPC1, MAP3K7CL, SH3BGRL3, PFKM, RABAC1, DCLK1, APLP2, SERPINB2,
GSPT2, LSP1, MBL2, AQP9, VAMP1, PPBP, GPX1, IFI30, CLSTN2, PXDN, HK2, PPP1R1A, ITGBL1, MTCL1, FUCA1, BMP2K, TCF4, ESR1, CCNG2, ELK3, DEPTOR, NOTCH2, PDLIM5, PBXIP1, TNNT1,
NOTCH2NLA, SH3BGRL, ADH1B, FAM110B, EPHA4, NDUFA3, ARMCX1, PSG5, CHI3L1, RHOD, UBA1, WASL, CAPG, TEX10, CLU, CST3, IGFBP6, CILP, REXO2, MMP9, LRRC31, ADGRE1, EREG, MYL1, EHHADH,
LSM5, PDGFC, SH3GLB2, HSD17B2, SULT1C2, HOXB2, CD84, STAT3, MLF2, NANOG, MCUB, PILRB, CD37, TSPAN5, ELAPOR1, CXCL13, IL1RN, MT1E, PPM1B, FAM3C, CCL19, TRIP6, CYB5A, STAT6, RAB38,
ARMCX2, AP2M1, WDR7, SOD2, LRIG1, GPNMB, PDE4DIP, TLK2, PHLDA2, PRKCZ, ANXA10, PKM, AMDHD2, RASGRP2, RMND5B, MYL2, BST2, GSTP1, MYOZ2, PF4, MYOM1, RIPOR2, ARHGAP22, KRT34, CRP,
TPD52L2, KCND3, BEX3, MRPS12, CYP2C9, GBA1LP, CDC34, FKBP11, KLHL41, ARF5, CD9, CKM, LST1, GET3, COPE, MAGED1, APOB, ZNF117, PPP2R3A, ZCCHC2, TAF6, NMU, PHACTR2, RP2, BAD,
WDR13, IDO1, EFHD2, MYBPC2, LSM4, PPP1R3C, PDAP1, HHEX, BET1, EEF1A2, RNASE1, IMPA2, CAPZA2, PGRMC2, BLNK, MPC2, ORC5, SIKE1, GLA, ADGRE2, SCGB2A1, MYT1L, CIDEA, PDZK1, ZNF43,
CITED1, TNNT3, SIGLEC15, BTK, TIMM13, UGT2B15, GBE1, TLE4, AMPH, CD52, SCGB1D2, RAB3B, IKBKE, GLRX2, LAT2, ATP6V1F, TRRAP, PLOD2, QSOX1, ZNF91, CAMK2B, CERS4, PLIN1, CCN3, STXBP2,
FZD2, RTN2, CUX1, SOX11, FXYD6, TPM3, NAMPT, SERPING1, NFE2, SLC44A4, EHBP1L1, RUFY3, SMURF2, SEM1, CHPF2, CCN5, ARHGAP44, PERP, ANAPC2, TCL1A, ARG1, SLN, ANKRD28, CROCCP2, ADIPOQ
